Organism: Mus musculus
Source: Enrichr library RNAseq Automatic GEO Signatures Mouse
Set type: genes differentially expressed between conditions of a GEO RNA-seq study

Up-regulated or higher (250):
Olfml2a, Esam, Flna, Armcx2, Mcam, Snx18, Pde9a, Tshz3, Oaz2, Daam2, Cdh2, Itm2c, Tfpi, Fnip2, Dock7, Uba2, Irag1, Ikbip, Cdc42bpa, C1qtnf6, Arhgef25, Tbc1d1, Gucy1a2, Mmp14, S1pr3,
Tmem131, Specc1, Ptprk, Tmc7, Cd63, Nbea, Jag1, Rps3a2, Ssbp4, Myo1b, Gbgt1, Spred1, Fgd1, Sox4, Dnajc10, Adgra3, Ptgir, Cdk14, Rab8b, Nostrin, Kazn, Ano1, Adap2, Ppfibp2, Sox12,
Mical2, Ift57, Vasp, Marcks, Cd248, Septin11, Bbx, Foxs1, Gm7609, Src, Fblim1, Gucy1a1, Pcdh1, Sema7a, Tmem132a, Bax, Septin4, Phldb2, Ap1s2, Kcne4, Gnl3l, Aspn, Gucy1b1, Cox4i2, Agrn,
Nr2f2, Ifitm3, Capza1-ps1, S1pr2, Gprc5c, Fam135a, Sema6d, Plxdc2, Mical1, Mgat5, Nab1, Kcp, Rasal2, Dact3, Plxnb2, Gng11, Clstn1, Hoxc13, Col18a1, Rab31, Cacna1c, Arfgef3, Hic1, Tnfrsf21, Oasl2,
Arpin, Plekhg2, Kalrn, Lgi1, Arhgef17, Tlcd5, Lix1l, Tbx2, Kcnj8, Zfp334, Mylk, Rgs5, Itpripl2, Homer3, Pbx3, Robo1, Eps8, Dbn1, Vangl1, Farp1, Cnn3, LHFP, Ggta1, Rapgef2, Heyl,
Mtcl2, Abi2, Chpf, Abr, Amz1, Pdgfrb, Xpr1, Cald1, Peak1, Ncald, Arhgef10l, Shkbp1, Trib2, Endod1, Zbtb34, Niban2, Pik3r3, Gdf11, Map2, Cd81, Raph1, Chn1, Plxdc1, Cfap54, Armcx3,
Prss45, Atp1b2, Pcdh18, Slc12a2, Lims1, Arhgap42, Msx1, Dock6, Plekhg3, Gpatch2, Ube2l6, Ttc12, Sh2b3, Spata6, Clip2, F2r, Spry4, Egflam, Gjc1, Itgb1, Pear1, Pla1a, Wls, Csprs, Hspa13,
Pten, Ralb, Ddr2, Cygb, Erf, Cyth3, Ankrd50, Xlr, Dtx3, Tns3, Apbb2, Il17rd, Prkg1, Plcl1, Zfp948, Frmd4a, Hdx, Or51f5, Aim2, Ptk7, Cdr2l, Zfp820, Ripk3, Dgkh, Piezo2,
Septin9, Abcc9, Ttyh2, Notch3, Lrfn2, Nlgn2, Zfp618, Mapk11, Slc8a1, P3h3, Tmsb4x, Renbp, Cspg4, Naalad2, Ppp1r36dn, Myef2, 9530068E07Rik, Selenon, Coxfa4l2, Pde5a, Eid1, Myof, Or51e1, Tmem51, Nr2f1,
Or51f4-ps1, Gnb4, 4930503L19Rik, Ptpn13, AC149090.1, Ppic, Map1a, Cplane1, Hk1, Itga1, Ednra, BC028528, Mgat4a, Gja4, Rgs4, Itgav, Scarf1, Tmed8, Zbed6, Acap2, Plce1, Rasl11a, Mast4, Aph1b, Septin7

Down-regulated or lower (250):
Tbc1d4, Cav2, Mcrip2, Smoc1, Hint2, Plaat3, Pank1, Aspa, Acvr1c, Ghr, Gpt, Orm1, Dnah8, Crat, Nipsnap2, Flad1, Chdh, Pcx, Abcb8, Aifm2, Mmut, Acadl, Taldo1, Ddhd2, Pdha1,
Bscl2, Sik2, Cox7b, Cox6a1, Akap19, Eci1, Amy1, Idh3b, Mdh2, Clec3b, Ltc4s, Nrg4, Pdhx, Clybl, Acaca, Gys2, Uqcrb, Apmap, Igfals, Dcun1d3, Foxo1, Acadm, Plin5, Nudt7, Zim1,
Dnaja3, Adipoq, Bach2, Gpd1, Dbi, Plcb1, Grpel1, Tars3, Hsdl2, Mlxipl, Ces1d, Slc1a5, Myo5c, Trim67, Mtch2, C9orf72, Pnpla2, Cat, Prxl2a, Mccc1, Akr1c18, Proca1, Cfd, Ces1f, Fgfrl1,
Stat5a, Spon2, Gpam, Mecr, Sod2, Hacd2, Glb1l2, Palmd, Acad11, Scp2, Aco2, Cisd1, Ndufv1, Apol6, Dmtn, Plin4, Efna5, Sema3c, Cox5a, Thrsp, Mknk2, Ccl22, Gstz1, Uck1, Coxfa4,
Apoo, Gnpat, Cib2, Mmd, Gpd2, Sema3b, Decr1, Mlycd, Ccr7, Sh2b2, Slc22a3, Cidec, Dmrt2, Gcdh, Slc25a42, Lgals12, Pts, Ucp1, Pck1, Uqcrc1, Gatd3a, Dlat, Net1, Bckdhb, Crls1,
Acsf3, Ppara, Tmem120a, Mpc1, Slc25a34, Adipor2, Cidea, Echs1, Adig, Fgfr2, Ankef1, H2-Ob, Ndufs7, Ndufb4, Cpt2, Slc25a19, Nat8l, Prkcq, Fam78a, Prkag2, Klb, Fasn, Dnajc15, A530016L24Rik, Cxadr,
Cs, Cpt1b, Ighd, Agpat2, Ndufb8, Etfa, Sephs2, Slc7a10, Ppargc1a, Cebpa, Chchd10, Siglecg, Celsr2, Cd79a, Hadh, Txnrd2, Por, Uqcrc2, B3galt2, Adhfe1, Abhd5, Mc2r, Myo5b, Flacc1, Chpt1,
Mccc2, Mpp7, Hibch, Hadhb, Fgf10, Ndufc2, Acads, Pnpla3, Acaa2, Prx, Cd19, Echdc3, Sfxn1, Cox8b, Sdha, Cmbl, Retn, Tshr, Mpc2, Ppa1, Etfdh, Acsm3, Bcat2, Pccb, Tob1,
Otop1, Mpz, Atp5mf, Cdo1, Myb, Idh3g, Ddo, L3hypdh, Acsl1, Afg1l, Slc25a20, Isoc2a, Phyh, Letm1, Lef1, Aqp7, Ghitm, Pex16, Ppp2r1b, Dusp10, Oplah, Tcf7, Slc36a2, Klhdc7a, Coq9,
Cimap1c, Mical3, Sdhd, Rgcc, Pxmp2, Ptp4a1, Pdhb, Idh3a, Pde4d, Slc27a1, Clpx, Mcee, RP23-220F20.2, Rorc, Acadvl, Ccdc69, Ugt1a6b, Adam33, Nnat, Lipe, Macrod1, Letmd1, Sucla2, Cd1d1, Dgat2

Gene list: Transformation Liposarcoma Ad Nicd GSE80433 1
Study: GSE80433
